Organism: Homo sapiens
Source: Enrichr library LINCS L1000 Chem Pert
Set type: genes differentially expressed after treatment with a drug or compound
Resource: https://clue.io/

Up-regulated or higher (48):
ACOX1, ADRA1A, AGO2, AIRIM, AK2, AKR1C3, ANO10, AP2S1, APOE, ARID5B, ASGR1, ATP6V1E1, ATXN10, C6orf62, CARMIL1, CCR9, CDK13, CLDN7, CLEC16A, DDX28, DHRS7, DPY19L2P2, DSG2, EMC7, FGFR2,
FGFR4, FLNA, FN1, GOLGA1, GP9, GUCY1B1, IL13RA1, KCNMA1, KIRREL1, LILRB3, LOX, NAXD, NOS3, NOTCH1, NRP2, NUBP2, PTK2B, PUDP, RTN3, SMC1A, SYK, VIPAS39, ZNF329

Down-regulated or lower (41):
- HROB (homologous recombination factor with OB-fold)
- ZNHIT2 (zinc finger HIT-type containing 2)
- GPATCH3 (G-patch domain containing 3)
- AAGAB (alpha and gamma adaptin binding protein)
- NUP133 (nucleoporin 133)
- PUS7L (pseudouridine synthase 7 like)
- C2CD2 (C2 calcium dependent domain containing 2)
- CCL5 (C-C motif chemokine ligand 5)
- PSME2 (proteasome activator subunit 2)
- EGFR (epidermal growth factor receptor)
- CD84 (CD84 molecule)
- ILK (integrin linked kinase)
- FBLN1 (fibulin 1)
- CDKL5 (cyclin dependent kinase like 5)
- ASF1A (anti-silencing function 1A histone chaperone)
- QTMAN (queuosine-tRNA mannosyltransferase)
- RPN1 (ribophorin I)
- DAXX (death domain associated protein)
- CHN2 (chimerin 2)
- SLC5A6 (solute carrier family 5 member 6)
- ASB1 (ankyrin repeat and SOCS box containing 1)
- SKIC2 (SKI2 subunit of superkiller complex)
- NPRL2 (NPR2 like, GATOR1 complex subunit)
- STAT5B (signal transducer and activator of transcription 5B)
- COL10A1 (collagen type X alpha 1 chain)
- GRIN1 (glutamate ionotropic receptor NMDA type subunit 1)
- AURKA (aurora kinase A)
- SYNRG (synergin gamma)
- ATP5MJ (ATP synthase membrane subunit j)
- CACNB1 (calcium voltage-gated channel auxiliary subunit beta 1)
- HOXC10 (homeobox C10)
- CASKIN2 (CASK interacting protein 2)
- CYP2D6 (cytochrome P450 family 2 subfamily D member 6 (gene/pseudogene))
- ARHGEF17 (Rho guanine nucleotide exchange factor 17)
- RUVBL1 (RuvB like AAA ATPase 1)
- RBM6 (RNA binding motif protein 6)
- GJD2 (gap junction protein delta 2)
- EFNA4 (ephrin A4)
- ZNF783 (zinc finger protein 783)
- CNOT7 (CCR4-NOT transcription complex subunit 7)
- MOG (myelin oligodendrocyte glycoprotein)

Gene set: CPC004 PC3 6H-amsacrine-10.0
